Gene list: rofecoxib-166
Species: Homo sapiens
Database: Harmonizome dataset CMAP Signatures of Differentially Expressed Genes for Small Molecules
Set type: small molecule perturbation
Association: gene-small molecule associations by differential expression of gene following small molecule perturbation
Measurement: gene expression by microarray

Increased expression (97):
TLN1, TMPRSS6, MYO19, ZFHX2, ZC3H3, ZNF117, FMOD, CYP2A6, CLIC4, NOL6, ZNF747, SLC17A5, KYAT3, ZBTB40, DMWD, RAB29, HLA-G, GTPBP2, CLIP1, RECK, BMP7, PLEKHG3, CCNP, GLUL, HIGD1A,
MT1H, AKR7A3, TSPAN1, CAMK2G, TIMP3, CCS, MEFV, HLA-DRB6, SPN, TSPAN9, TUBA4B, GGA1, TAF6L, SYF2, SCD5, VPS13D, ERN2, PODXL, GLI3, COX5B, PTCRA, OSBPL2, IKZF1, PLD2, BICD1,
NUMA1, OAS3, GRK6, ECHDC1, LMNA, ODAD2, BAZ2A, CREBL2, CHMP5, CUL4B, APBB2, NOCT, ATXN2L, MINK1, KCNAB2, GTSE1, SIGLEC6, TFG, NEURL1, TAF1C, IDUA, TGS1, AXIN1, COQ3, ZNF576,
ZNF586, SEMA7A, OPHN1, B3GAT3, PPT2, DNAJC4, PDXK, FGFR1, EGR4, RAB4B, RNF208, AQP2, GLRX3, SCAMP1, MYL4, PAFAH1B2, GNAQ, SPRR1A, CHRNA2, CNNM2, GRK5, HFE

Decreased expression (100):
ADIRF AMMECR1 ANKRD40 ANXA6 APP ATAD3A BBC3 BCCIP BCL9 C11orf68 C12orf43 C2CD5 C5orf22 C9orf78 CCDC59 CD53 CD82 CDC23 CDT1 COBL COMMD8 COQ8A CRBN CROT CRYZ
DAXX DDA1 DGKD DONSON DPH2 DSG2 DTX4 EVPL EXOSC9 FAH FKBPL FUZ FZD2 GNA12 GNPDA1 HECTD3 HTRA1 IL17RA ING3 ITGA5 KIF3B KLHL27 LGMN LMNB1 LSM14B
LTBR LYPD3 MAP3K2 MAPK3 MMP17 MUL1 NARF NCS1 NEMF NSD1 PDLIM2 PDSS2 PFKFB3 PGM3 PHF11 PHLDA2 PIGB PIM2 PLEK2 PMP22 POLR1B R3HDM2 RAB20 RACGAP1 RBM14
RNF121 RPAP1 RPS6KA1 S100A7 SLC43A1 SLC9A1 SMU1 SMYD5 SPIN1 STT3A TAOK1 TBC1D15 TBCC TOE1 TSPYL4 TTC4 UBXN8 UNC119B UPK3B WDR13 XRCC2 ZHX2 ZMAT3 ZNF443 ZNRD2
